EGFR_druginhibition_82_GSE27638
Homo sapiens, Harmonizome dataset GEO Signatures of Differentially Expressed Genes for Kinase Perturbations

Study: GSE27638
Link: http://www.ncbi.nlm.nih.gov/geo/query/acc.cgi?acc=GSE27638
Set type: kinase perturbation
Association: gene-kinase associations by differential expression of gene following perturbation of kinase
Measurement: gene expression by microarray

Increased expression (300):
GPR155, TMEM86A, MYL7, MSTO1, AGAP3, SLC18A1, RBP3, HECTD2, ELOVL3, SLITRK2, MLLT11, NTN3, ZNF202, TRADD, RASAL1, KIRREL1, KRT76, DSTN, DIP2C, CYTL1, TOR4A, PVALB, TAF1A, NODAL, IGFLR1,
KCNH5, TNFRSF10A, GEMIN2, MYLK, RAB36, CHRNB3, SYT11, LY6G5B, GRIN2B, SSTR5, CYRIA, SEC63, CHST4, SPATA18, ADCY7, CELA3B, ZNF644, POMK, MUCL3, CPNE7, ZBTB49, ZCCHC14, STAT5A, GALR3, NUDT1,
ZFP37, MKRN3, ATG14, GDAP1, IQCF1, SKA2, CNTNAP5, SLIT1, TOP1, HTR5A, CDC40, CCDC126, TCTN3, FAM181B, CACNG1, PRL, PAX1, CDC14B, ZBTB8B, PEX10, LHFPL1, INHBB, FNBP1, ARHGEF7, SUN1,
CCDC60, PRPF31, FAM107B, ATCAY, SERPINB12, PSIP1, CLEC3A, TGDS, HYAL4, GFRA1, TNPO2, CSF3, LGI1, TDRD7, KCNA10, MAPKAPK3, CYB5R5, WNT11, FBXL9P, GATA6, NLGN1, AVPR1B, SLC9A8, AMIGO3, TEKT2,
SPINK14, ATF7IP2, IL13RA1, RPTOR, ST8SIA1, MAP2K7, TMEM154, LMOD1, MTX1, SLC4A11, AHI1, BRMS1L, HCN3, NLK, TRPC6, NDUFS4, TEX101, PROX2, ZC2HC1A, VPS26C, FRS3, GJC2, ASH2L, CD300LF, DPP10,
MAP3K20, DNMT3L, KLHL5, AKNA, TNFAIP2, HOMEZ, CATSPERG, EIF5A2, MTREX, GRIN2A, TMEM229B, ZNF438, CLN5, HOXB1, SCG5, GRM8, CEL, ZKSCAN2, RYK, AHCYL1, ASB13, FIGNL2, PPP1R1C, OSR1, TAFA5,
NFKB1, ARPP21, SMAD7, BPIFA1, ATP5MC3, CRX, IFIT2, SYNPO2L, ZNF717, SLC24A3, GDAP2, KRT16, BLTP3B, KCNA3, SUN2, THOC3, USP28, KCNAB2, GABRG3, ZDHHC24, MGAT5B, CHMP1A, KCNH1, CILP2, TSHB,
TMC5, NSF, TBC1D1, CDK6, SYNJ2BP, ARMC1, FAT4, H1-6, ARHGEF3, KRT82, SLC25A36, RSPRY1, P2RY1, FKTN, TYRP1, NAA20, RGCC, TAF7, SFXN5, FGF9, SASH3, FIGN, CDC42BPA, DEPDC1B, KERA,
WDR5, TGM4, GDF10, TSGA10IP, KCNN3, PABPC1L, PTPA, LRRC73, NLGN3, NR3C2, TMEM229A, GFOD1, TTC17, SLC43A2, TTC5, ACTL6B, UBASH3A, NKX2-5, LINGO4, TMC2, ESR1, NCOA5, CHN2, CDK20, TMEM186,
TAAR9, CSPG5, NTSR1, GGN, REST, WDR20, CHRNA3, NANOG, GP5, TAAR1, DOK7, MC3R, SACK1A, ATP1B2, TYR, HSPB2, P2RY6, STYXL1, CHD2, OPN1LW, BMP6, TNKS, HIVEP1, POLA1, TLCD2,
PPFIA2, UBP1, NUP210L, ZBTB2, LIPI, NDUFS6, HELLS, PLPPR2, KCNH4, CHST7, LIPN, SNUPN, TBC1D25, SWSAP1, CLDN8, KCNN1, CREBL2, CHGA, PTPRK, ARHGEF37, NOC2L, KREMEN1, SEPTIN9, CHST8, CELF5,
IL36R, PCDHGA12, GSDME, STAU1, NKX3-1, DTX3L, CACNA1B, TMEM129, LRRTM4, SNAI3, CLPS, STEAP2, RRAD, EML2, FGF8, TECRL, FRMD4A, RMND5B, KRT24, ZSWIM4, SP6, MAST1, HESX1, NELL1, EZH1

Decreased expression (300):
IFT80, CDK19, ATP1A4, ILKAP, TRHDE, GID8, PRSS42P, GNAS, NMNAT2, TMPRSS11D, TNFRSF11A, HOXD3, TCAIM, VPS29, MMEL1, ATP2B4, CNPY4, ETNK1, MTHFD2L, CSN2, PPM1E, GFRA4, ACTBL2, NR2C2, UBXN8,
N4BP2L2, SLC5A11, INKA2, RASGRF2, S1PR1, CFAP52, SNN, TMTC2, WDR33, HIPK4, UBE2O, LRRD1, KIF18B, PHKG1, KANSL3, GABRA1, PDE4C, OGFOD3, CNTN2, ZNF608, DBX2, HIVEP3, PKDREJ, ASIC5, RC3H2,
XCR1, RAB22A, NLRP6, ZNRF4, DBI, CRB1, KIR3DL3, ATP7A, GPR149, TMEM222, GBA1, TAAR8, RTBDN, IFT46, IL13, PSMB6, FERMT1, IL38, MMD2, NECAB1, KCNJ13, LY6G5C, WDR47, SSTR2, PLCXD3,
GPR119, SNTB2, HSPB9, IQCF5, SMC1B, PPM1B, SLC22A15, TMEM182, ACOXL, PPP1R14C, SFSWAP, KCNG2, KCNK5, LSM7, LAMP3, PRM3, LBX2, DLGAP1, RTN4RL1, POMC, HAPLN2, THSD1, SLC9A5, CUBN, PSMD12,
TREML2, ARHGEF9, ZIC1, RSPH1, JMJD4, PCDHGB7, PANK4, NXNL2, GPR139, STAC, TNFRSF8, PRDM6, DEPDC5, LTO1, FRMD3, NEURL4, MLEC, TPO, SLC6A2, DMRTC2, SYCE1, LGR6, ADAMDEC1, AGAP2, SPATA9,
IQCF6, CPT1B, NFAT5, IKZF3, KDM8, SMYD5, MSH5, LPIN2, LDHAL6B, LRRC34, GABRA3, NDRG3, KPNA1, SCUBE3, ARL2BP, ACBD6, OTUD6A, MOCS3, PCBP3, RBM18, ZNF329, DRD4, SLC22A14, RET, STC2,
R3HDM4, PANX1, ZYX, PRKAA2, SLC2A1, CELA2A, FAS, PLA2G6, LMAN2L, SLC6A14, AGER, KCNC1, AHRR, CLDN6, CLDN22, CACNG6, ARX, PROKR2, POU4F2, SLITRK1, KCNJ1, KCNA2, APOBEC4, LRRCC1, TECTA,
LRRC43, WDR70, SAMD14, CLCNKB, TAS2R60, MRPS18A, DSG4, IGFBPL1, STRA6, TFAP2B, NPY5R, MYO16, KLHL26, CHRNE, SEMA3E, LMX1A, GSK3A, SYTL1, NECTIN4, CNKSR2, CABP7, CNNM3, GDF2, BMPR1A, DTD2,
ZNF746, GPR63, SLC8A1, CAMKK2, MEP1A, OLIG2, PHF19, RMND1, GOT1L1, PIAS3, SYTL3, FAM161A, MORC4, PDE6C, KLF12, DHX38, GALNT12, RGS20, DYNLRB2, GIMAP8, LOC102723475, CDCP1, GPR101, FGF5, ARID2,
CHKB, TRIM62, PCYT1A, DCAF17, SEPHS2, CAPZA3, SLC66A1, PARD6G, ACTL7A, URB2, PTPRT, RTN4IP1, GUCA1B, SH3BP4, TMEM156, HSPB7, NTF3, NGDN, NYX, RAPSN, ING1, ACSBG1, PNPLA5, SLC5A7, TOM1L2,
OLFM3, DDX24, FBXO28, SLC2A5, LYPD1, ZC3H12C, THAP4, COPE, ALKBH8, LARP6, TGFBR2, PAX8, CNNM1, ARHGAP23, KCNK9, ANKRD10, CTRB2, PSKH1, SUGP1, BRSK1, MAMDC4, GABRG2, RPTN, SEC14L5, TRIM69,
HMG20A, KRT1, PCDHGB3, RAD51C, NPPA, SLC39A14, WNT9B, CDK12, ACAP2, GIMAP6, TMEM130, MYPN, GSC2, TRIB1, STX1A, TRAF6, CLCN2, CCKAR, TNS3, MBNL3, NOSTRIN, CSRNP3, KCNH7, NPAS1, LSM10
